Set: LJP006 A375 24H-gefitinib-10
Species: Homo sapiens
Database: Enrichr library LINCS L1000 Chem Pert
Set type: genes differentially expressed after treatment with a drug or compound
Resource: https://clue.io/

Up-regulated or higher (79):
ACSL3, ADIRF, AKR1B10, AKR1C1, AKR1C2, ANK2, APOD, ASNS, CAST, CD24, CDH1, CLEC3B, COL1A2, COL3A1, CPE, CTSK, CX3CR1, CYP51A1, DCN, DHCR24, DPP4, EDNRB, EMP1, FASN, FDFT1,
GARS1, GDF15, GPER1, GPNMB, GSTA4, HMGCR, HMGCS1, ID4, IDH1, IDI1, IFITM3, IGL, INSIG1, LAPTM4B, LCN2, LDLR, LSS, MAD1L1, MAP1LC3B, ME1, MEF2C, MLPH, MSMO1, MTSS1, NEU1,
NPIPB3, PAPSS2, PCDH9, PCK2, PENK, PHGDH, PIK3C2B, PRUNE2, RCAN2, RHOBTB3, RHOV, S100A8, SCD, SCGB1D2, SCGB2A2, SERINC5, SLC16A6, SLC38A2, SLC7A11, SPON2, SQLE, SQSTM1, ST3GAL5, STK38, TFPI,
TRIB3, VAT1, XYLT1, YARS1

Down-regulated or lower (37):
- ANP32A (acidic nuclear phosphoprotein 32 family member A)
- ANP32E (acidic nuclear phosphoprotein 32 family member E)
- CCN2 (cellular communication network factor 2)
- COL4A5 (collagen type IV alpha 5 chain)
- CXCL1 (C-X-C motif chemokine ligand 1)
- DRAM1 (DNA damage regulated autophagy modulator 1)
- DRC9 (dynein regulatory complex subunit 9)
- EIF2S3 (eukaryotic translation initiation factor 2 subunit gamma)
- ELK3 (ETS transcription factor ELK3)
- EXOSC4 (exosome component 4)
- FABP4 (fatty acid binding protein 4)
- FGFR3 (fibroblast growth factor receptor 3)
- FGFR4 (fibroblast growth factor receptor 4)
- HOXB6 (homeobox B6)
- HOXC6 (homeobox C6)
- IARS2 (isoleucyl-tRNA synthetase 2, mitochondrial)
- IGSF3 (immunoglobulin superfamily member 3)
- KRT7 (keratin 7)
- LMO4 (LIM domain only 4)
- LPL (lipoprotein lipase)
- MAP4K4 (mitogen-activated protein kinase kinase kinase kinase 4)
- MMP9 (matrix metallopeptidase 9)
- MYRF (myelin regulatory factor)
- NDRG1 (N-myc downstream regulated 1)
- NT5DC2 (5'-nucleotidase domain containing 2)
- PDGFC (platelet derived growth factor C)
- PROM1 (prominin 1)
- PVALB (parvalbumin)
- SINHCAF (SIN3-HDAC complex associated factor)
- SLC39A14 (solute carrier family 39 member 14)
- SMYD2 (SET and MYND domain containing 2)
- SOCS1 (suppressor of cytokine signaling 1)
- SORBS3 (sorbin and SH3 domain containing 3)
- TBC1D1 (TBC1 domain family member 1)
- TIMM9 (translocase of inner mitochondrial membrane 9)
- TNS3 (tensin 3)
- UCP2 (uncoupling protein 2)
